BAM-7
Homo sapiens, Enrichr library LINCS L1000 Chem Pert Consensus Sigs

Set type: genes differentially expressed after treatment with a drug or compound
Resource: https://maayanlab.cloud/sigcom-lincs/#/Download

Up-regulated or higher (249):
A2M, ACTG2, ACTN1, ADAMTS5, ADGRL4, AKAP12, ALDH1A3, AMDHD2, ANGPT2, ANK2, ANO1, AQP3, ARHGAP32, ASAP1, ASAP2, BGN, C1QA, C1R, C2CD5, CA2, CALD1, CALML3, CARD10, CASP2, CCN1,
CCN2, CCNE2, CD93, CDCA4, CDH11, CDH5, CEACAM1, CEACAM5, CEACAM6, CNN1, COL14A1, COL15A1, COL3A1, COL6A1, COL6A2, COL6A3, COQ8A, CPE, CRABP2, CSDE1, CSNK1A1, CTSK, CTSZ, CXCL12, CXCL14,
DACT1, DCHS1, DDR2, DDX21, DENND1B, DKC1, DLC1, DMD, DSP, DUSP6, EDNRA, EFNB2, EGR1, EMILIN1, EMP1, ENPP2, EPB41L4B, ERAP1, ETS1, ETV1, F2RL1, F3, FABP1, FABP4, FAP,
FCGBP, FERMT2, FGFBP1, FGL2, FILIP1L, FLNC, FMOD, FOXN3, FRZB, FXYD6, GATM, GEM, GOLM1, GPX2, GRWD1, HAS2, HAT1, HEPH, HMGA2, HMOX1, HNMT, HNRNPL, HSD11B2, HSD17B2, HSPA1A,
HSPA2, HSPH1, ID4, IFI27, IFRD2, IGF1, IGFBP4, INHBB, IRS1, ISLR, ITGA2, ITGA6, KCTD12, KLF11, KRT14, KRT23, KRT5, LAMA4, LAP3, LGALS4, LMO2, LOX, LOXL2, LPP, LTBP1,
LY6D, LYZ, MAB21L2, MAF, MAFB, MAPK6, MARCKS, MARCKSL1, MCL1, MEIS2, MFAP2, MMP12, MMP3, MMP9, MSX1, MTUS1, MUC5B, MYC, MYH11, MYLK, MYO1B, NCAM1, NET1, NFATC3, NID1,
NRP1, NT5E, NUSAP1, OGN, OLFM4, P2RY14, PALMD, PDGFD, PDGFRA, PDLIM4, PDZRN3, PGF, PHLDA1, PI3, PIM1, PKIA, PLAT, PLEKHA5, PLN, PLPP3, PLTP, PLVAP, PLXNA1, PLXNA2, PODXL,
POSTN, PPP2R5E, PRKCA, PROM1, PSMD6, PUF60, RCAN1, RGL1, RGS4, RHOBTB3, ROCK2, RPS4Y1, RRS1, RTN2, RUNX1, S100A9, S100P, SATB2, SCML1, SDAD1, SELENOP, SERPINB3, SERPINB4, SERPINB5, SERPINF1,
SETBP1, SFRP1, SLC12A2, SLC25A32, SLIT2, SMAGP, SMTN, SNAI2, SNCAIP, SOBP, SORBS1, SOX9, SPARCL1, SPATS2L, SPINK5, SPON2, SPRR1B, SPRY1, SPRY2, SPRY4, SRPX, STC1, STK39, TACSTD2, TAGLN,
TCN1, TFF3, TGFBR2, THBD, THBS1, TIMP3, TLE1, TMC5, TNC, TOP1, TOX3, TPBG, TPM4, UBE2E3, VWF, WDFY3, WDR3, WDR43, WEE1, WLS, WWTR1, XPO7, ZEB1, ZFHX4

Down-regulated or lower (245):
ABCA3 ACAA1 ACAT2 ACOT13 ACSM3 ADA ADAM9 AGA AGTPBP1 AKR1C1 AKR1C2 AKR1C3 ALCAM ALDH1A1 ALOX15B ALOX5 ANO3 ANXA1 ANXA4 APMAP APOC1 ARG2 ARL3 ASNS ASS1
ATF3 BEX1 BLVRB BSCL2 BTG2 CAPG CASP10 CASP8 CBS CCDC92 CCK CCNB2 CCNG1 CD300A CD48 CD52 CD69 CDC50A CGA CHAC1 CHP1 CHRDL1 CKS2 CLIC3 CLU
CNIH4 COCH COX6B1 COX7A2 COXFA4 CPA3 CPB1 CPS1 CRHBP CRYM CSF3R CTH CTSE CYB5A CYBRD1 CYP4B1 DAPK1 DBI DECR1 DHCR24 DHCR7 DHRS2 DNTT DRAM1 DSTN
DTX4 DUSP22 E2F2 ELMO1 EMP3 ERMP1 ERP29 FADS1 FAHD2A FAM117A FLRT3 FN1 FOLR1 FTH1 FXYD2 G6PD GABARAPL1 GALNT14 GCAT GNPTAB GPC4 GPRC5B GPX1 GPX4 GSTP1
GTF2H5 HACD1 HAVCR1 HBD HDDC2 HEXB HMG20B HMGN3 HOPX HOXC10 HSD17B12 HSPB8 HTATIP2 IGSF1 IL15 INPP4A INSL4 ISCU ITGAE ITM2A ITPR3 KCND2 KCNJ16 KIF14 KRT17
KRT18 KRT7 KRT8 L1CAM LDOC1 LGALS1 LMO3 LTA4H MAGED1 MAL MAMLD1 MAP7 MGST3 MKNK1 MLLT3 MRPS16 MSLN NDUFB1 NDUFB5 NEFH NEU1 NKX2-1 NKX2-2 NME4 NMRK1
NNMT NPC2 NPR3 NPTX2 NPY1R NR3C1 NTS NUPR1 OLFM1 OLR1 OPN3 OSBPL9 PAK1 PAN2 PCNA PEX11A PHGDH PKIG PLA1A PLAAT3 PLAAT4 PLAC8 PLD3 POLR2I PPP1R1A
PRKCB PSAT1 PTP4A2 QPRT RAB13 RAB5B RAB9A RABAC1 RBM34 RBPMS RDH11 RGS2 RPS27L S100A4 SALL2 SCD SCGB1A1 SELL SF3B5 SFTPA2 SFTPB SFTPC SFTPD SLC14A1 SLC15A2
SLC16A4 SLC1A1 SLC34A2 SLC38A1 SLC38A6 SLC7A11 SLPI SNAP25 SORD SPP1 SSR4 ST3GAL5 STAT4 STK26 SUSD4 SYT1 TALDO1 TARP TCEAL9 TENM1 TLE5 TMEM14B TNFAIP2 TNFAIP8 TNFSF10
TOB1 TPD52L1 TPSAB1 TPSB2 TRIB3 TRIP6 TSC22D1 TSC22D3 TSPAN13 TXNDC9 UCHL1 UQCR11 UQCRH UXS1 UXT VCAN VWA5A ZDHHC11 ZMAT3 ZNHIT1
